Organism: Homo sapiens
Source: Enrichr library Proteomics Drug Atlas 2023
Set type: proteins whose abundance changes after treatment with a compound
Resource: https://www.nature.com/articles/s41587-022-01539-0

Up-regulated or higher (141):
ABCB4, ACTA1, ACTBL2, ADGRE2, ADGRG6, AK2, AKAP6, AKT1S1, ANAPC11, ATP5PD, ATXN1L, BAG3, BCL10, BCL9, BCLAF3, BIRC5, BLOC1S3, BLOC1S5, CARHSP1, CBFA2T2, CCS, CDK2AP1, CFAP36, CHCHD4, CLIC1,
CLTA, CMIP, COA6, CRCP, CSTF2T, DBN1, DNAAF2, EEF1B2, ENC1, FDX1, FGFR1OP2, FKBP14, FKBP1A, FKBPL, FRMPD3, FUBP1, GAPDH, GCSH, GINS4, GLRX, GTSF1, H2AZ1, HPCAL1, HSCB, IFI30,
IFT22, IGBP1, IKBKG, ILF2, ITGB1, JPT1, KHSRP, LMOD1, LZIC, MID1IP1, MTRES1, MYL3, MYO15B, NASP, NDUFA2, NDUFV2, NOL3, NSFL1C, OSTF1, PAFAH1B3, PARK7, PDCD5, PFN1, PIH1D1, PKM,
PNPO, POLE4, POLR3K, PPP1R14B, PPP1R2B, PRDX3, PRF1, PSME1, PTMA, PTMS, RABEP1, RAD23B, RAD52, RCHY1, RCN2, RNF115, RNF126, RPS12, RPS7, S100A4, SF3B4, SGTA, SHMT2, SKA3, SMIM12,
SNX3, SOD1, SPTBN4, SSRP1, STMN1, STMN2, STYK1, SUMF2, SUPT7L, SYAP1, TAGLN2, TANK, TCP11L1, TMOD1, TMOD3, TNIP2, TNNC2, TPM1, TPM2, TPM3, TPM4, TRIM39, TSPOAP1, TSR2, TTC1,
TTLL4, TXNDC12, UBAP1, UBE2B, UBE2L6, UBE2NL, UBL4A, UBR7, UQCRB, VAPB, WTAP, XTBD1, YAE1, ZNF503, ZNRD2, ZYX

Down-regulated or lower (148):
ZG16B, ENTPD2, ZNF417, LAPTM4A, SHFL, FAT2, CPEB2, VWA3B, RNPEPL1, TOR2A, BMP8A, SYPL1, FAM133A, CRIP2, GMCL2, DEPDC1, RHBDF1, ZNF33A, ATXN1, CFAP410, PON3, YAF2, CMC1, RNF130, NUMBL,
ANKS6, CCDC127, PPP1R3D, ZNF12, STARD3, AGPAT3, PHF1, FAS, DMD, MCPH1, NOLC1, ZNF776, CHST15, EFCAB14, CTNND2, DNAH9, PBX3, SLC2A4RG, ELOF1, NR1D2, ZNF761, BTBD3, POMT1, ITGB3BP, ST6GALNAC4,
PGPEP1, ELK1, CLASP1, ARL6IP6, COX11, STRIP2, RHOD, ETV6, SLC1A3, SEMA3F, KDELR2, CHRNA5, PIP, PLK4, PCBP4, EFNB2, PREX1, RNF19B, MVB12B, RNF145, GPHRA, CPLANE1, ZC3H12A, SP6, PLD6,
CHKB, EPB41L1, HMGXB4, ACAP3, DXO, MRPL34, TRAK1, ZBTB17, SLC49A4, SNCA, NLRP1, DPP8, RASGRP2, ZNF320, FAM117B, CORO2A, CACNA1A, PPP2R2B, CYP4V2, ALDH1L1, DAPK2, LRRC49, ADCK5, SCAMP4, REEP1,
THAP9, ZNF101, CALHM2, TC2N, CCNQ, KCTD6, FOXO1, FGGY, ZNF672, CBY1, TSEN15, CAPN6, KRTCAP3, ESYT2, BMP1, CES3, AGAP2, LPIN2, FAN1, SLC61A1, SLC41A1, ABTB1, AGPAT4, YIF1B, USP27X,
ZKSCAN1, VMA21, GXYLT1, AZGP1, DET1, TRIB3, LAMA5, CYP24A1, PLEKHJ1, CBLB, DNAL4, PSMG4, BOK, RBMS1, CNTLN, RASSF8, TANC2, DNAJB5, TEN1, ATP2A1, NR4A2, NRIP1, RAB26

Set: Resmetirom
